BRD-A13122391_16-HYDROXYTRIPTOLIDE_A673_6.0_h_0.08_um
Homo sapiens, Harmonizome dataset LINCS L1000 CMAP Signatures of Differentially Expressed Genes for Small Molecules

Set type: small molecule perturbation
Association: gene-small molecule associations by differential expression of gene following small molecule perturbation
Measurement: gene expression by L1000 assay

Increased expression (52):
WDR7, KIF5C, TSPAN7, COLEC12, PSMD2, POLD4, NSF, FUT8, CXADR, CDH11, CLIC5, TMSB15A, PAPSS2, OSBPL10, GULP1, CLDN7, PRSS3, SELENOP, TARP, ALDH1A3, CPE, ADH1C, RGS5, 1060P11.3, MT1E,
UGT2B17, KRT19, ATP8A1, ASAP2, NMU, ENPP1, S100A8, F2RL1, PLEKHM1, IFI27, TM4SF1, PLA2G2A, ASS1, TST, ECM1, PXDN, BASP1, DHCR24, PSD3, MAN2B1, ALCAM, MTUS1, MAOA, ITGB1BP1, ADIRF,
SLC67A1, ADK

Decreased expression (66):
ZNF586, BAMBI, TNS3, CADM1, HSPA6, SPARC, CITED2, WNT5A, MYC, HACD3, NME4, PHLDA1, PRKCA, PLPP3, IGHD, ID4, LPL, ARL4A, IVNS1ABP, MMP7, NUP62, S100A12, CDKN1B, PTN, RBM15B,
FAS, GPC4, FBN2, TIPARP, CPA3, HOXA5, RGCC, SOX2, BPHL, OLFML3, HERPUD1, USP3, RPL10, IL7R, NGRN, DUSP6, LTF, SPTLC2, CDK6, AUTS2, NETO2, XBP1, PROM1, CEBPB, JMJD6,
SCGB2A2, CD24, PTGER3, HBB, CAV1, DNAJB1, HEY1, GADD45A, RRS1, SYNM, NIBAN1, LBH, TRIB1, TREM1, MARCKS, RRP12
